GSE158834 2 V 4 PALMITIC ACID HUMAN
Homo sapiens, Enrichr library RummaGEO DrugPerturbations 2025

Study: GSE158834
Set type: genes differentially expressed after treatment with a drug or compound
Resource: https://rummageo.com/

Up-regulated or higher (684):
TXNIP, CHMP1B, PCYT1A, BLTP3A, IBA57, OCRL, ULBP1, ZSCAN16, SCAND3, BRPF3, ARID5A, TRAIP, ATF3, STAT1, GABPB1, EEFSEC, MCOLN1, SERPINI1, DNMBP, CDC6, WAC, PCNX2, MAGEH1, EXO5, DDIT3,
CPSF4, NLK, USP4, SLC7A1, DEF8, SQSTM1, SOX4, SIRAL1, UQCC3, OSBPL6, JUN, RPS6KA2, BRD8, MBTPS2, DMXL2, SMAD4, ODAD4, RAPGEF1, CEP120, ZNF354A, TTC17, ZER1, AK1, PPIP5K1, CHMP6,
RRAD, PEX12, MUS81, EOLA2, FOXO3, TMEM231, DBF4, HINFP, KLRG2, TFG, ZNF778, KCNN4, ELAC1, PCMT1, ZNF703, ASAH2B, ERCC1, TTBK2, TBC1D31, FKTN, ZNF708, C18orf54, ZNF184, SERINC1, ZNHIT6,
AKAP3, YARS1, BBC3, THG1L, SERPINB9, ARVCF, CHAMP1, TXNRD3, GATA6, FAM53C, ALDH1L2, TMEM254, RAD54L2, ZNF768, ZNF24, ZNF470, TRIP11, RNF115, P3H2, KCTD18, ZIK1, ZNF674, BTN2A1, ZNF23, RNF6,
SLC19A1, CHAC1, RUNDC3B, CCNI, RRP8, PPP1R15A, CASC3, TFCP2L1, SAAL1, VPS39, CASP3, MBLAC2, BCL6, AGFG1, ZRANB1, CLSTN1, GGACT, NBR1, ZNF391, MEF2A, HMGXB3, CNBP, ABCB1, PTPRA, BCAN,
IFT46, WDR11, C17orf75, TAF4B, GLB1, ZNF623, LPIN2, SLC25A30, AMACR, VPS13D, ABI1, ANXA7, ZNF283, NEDD4L, TFDP2, C2CD5, ARK2N, UBL3, PTPN21, IQGAP3, MTNAP1, GTF2B, URB1, FOS, TRIM36,
WDR73, YY2, HYOU1, CEP57L1, DENND4B, ZNF688, NOAZFP, NFXL1, PHF20L1, CEP15, DNMT3B, FKRP, LEO1, RANBP10, ZNF473, BRD2, ZKSCAN5, WDR47, NSFL1C, DSCAM, ZNF441, ZBED3, ZNF212, ZNF181, CYB5R1,
COMMD10, DNAJC21, ZBTB38, UPF1, ZNF229, STK33, ABHD16A, PRRT3, PLEKHM1, SPEF2, PLPP6, GORAB, WDR31, HLA-E, SMG8, EPS15L1, FYTTD1, OPTN, KAT14, CYP2R1, TRIB3, CEP43, UBE2O, HACE1, SLC9A1,
ZMYND11, CNTRL, DNAJC15, WIPI1, KDM4A, CCDC6, RXRB, ZNF573, MSL2, STX16, SLC35A1, CDCA7, MEN1, IFRD1, EPM2AIP1, RTTN, SLC25A43, SLC35A5, NPC1, ZNF426, ZNF696, VRK2, PSAT1, STX17, INTS12,
TMEM86A, SH3BP5, DYRK1B, ARL6IP1, ACSF3, MITF, ZBTB21, PIK3CA, TMA16, ZYX, ZNF92, UBE2Z, DDX1, PCSK7, NEK2, TEX2, RIOK3, PPP1R13B, GTF3C3, TIAL1, TMBIM1, ZNF33B, IFT54, RHOB, MEX3C,
RBM39, SLC6A9, ZC3H6, ARHGEF1, DNAJB2, KIZ, TAPT1, LSM14A, RNF113A, CHD6, FA2H, KLF6, FEM1B, HLF, GRIPAP1, MED29, ARMCX5, ZNF106, ERN1, MTMR1, EIF4A2, ZNF569, KIDINS220, LATS1, ASF1A,
NHSL1, ABCB7, EIF2AK3, CRCP, PIGO, VDR, DNM2, ZNF496, ZMYM5, ANKRD11, EIF3J, DPYSL4, ZNF275, WDR75, ZBTB10, ANKEF1, ZFAND1, PPP2CB, TAFAZZIN, DUS4L, SPTAN1, CDH18, CYP20A1, CCPG1, SLC7A5,
PCK2, CSTF2, VAMP7, ZNF30, MPPE1, ERP44, UBE2D4, DDIT4, PLEKHF2, UBA5, DNMT1, TES, IFT38, MBD1, STAT2, SUSD5, CEBPB, SLC3A2, HGS, SLC30A6, POC5, CSRNP2, ZNF22, DUSP12, UFL1,
SNAPC2, CREBL2, EPC2, RAD17, BUB1, AASDH, ZSCAN25, HIRIP3, CYLD, VSIG2, MYEF2, MAP3K4, LARP1, CEBPG, CCDC90B, ZNF780A, GPRASP2, PTGES2, GPATCH1, BRD3OS, KDM3A, KIAA1958, ZNF429, TUBB3, H1-0,
JUP, COQ3, TERF2IP, PEX14, RELCH, CEP131, ZNF43, CREB5, NME6, NFX1, CEP295, CREB3L4, ARPIN-AP3S2, ARIH1, USP54, PAPOLG, COBLL1, GOLGA2, TRAF6, RSRC2, MARCHF5, FAM111B, SMARCE1, CSRP1, CREBRF,
MARS1, CDK8, TNFRSF12A, USP48, ZNF518A, DTX4, CDK11A, KCTD20, KLF11, ZNF28, SLC7A11, SENP6, TSEN15, COQ5, HEXB, PPM1B, SYPL2, VLDLR, TTC4, SLC1A4, ZKSCAN4, NHS, BMS1, REPS2, ZNF629,
RAB5A, ALKBH8, ZNF93, ZFP62, ZSCAN26, H2AC6, TIMM9, SLC24A1, TMEM67, ADAT1, CASP8, FARP2, REX1BD, TCHP, ZNF280D, HDAC5, ZMYM6, ZFAND3, ANKRD40, RIPK1, ZNF501, MAU2, SLIT2, PSTPIP2, KAT7,
ZNF791, CTBP1, HMOX1, AGK, NCAPG, TAMM41, NEK3, SCAF4, PGBD1, CSNK2A2, ZKSCAN3, TRA2B, EFNB2, CMTR1, ZNF619, RASEF, MBNL2, PBXIP1, ATXN7, RABGGTB, MMGT1, ZNF302, ST7L, RRP12, FAN1,
IMPACT, GORASP2, TUT1, TRIM68, DYNLL2, ALG13, PEX11B, ZNF550, ZBTB39, RAP1GAP2, MED12, ANKHD1, PRNP, TCAIM, RPS6KL1, ZNF420, IRS2, ZNF214, TRAFD1, TSC22D2, DHX16, FZD6, CDK11B, CRBN, CLDN12,
ADAMTS1, CEP95, ZNF700, ZNF607, LRRFIP2, TUFT1, LIN9, PEX13, BFAR, RNF216, ZFTA, MKRN2, RIOK2, TIGD2, FHL2, ZNF433, ZNF100, XRN1, COLEC11, LONP2, COG1, HEXIM1, PKP4, NDC80, SAR1B,
PSMG2, WDR7, MED23, PDCD7, SEPSECS, CKAP2L, TAF8, POFUT1, ZNF829, WDR35, LRRC37B, PIP5K1B, ZNF160, LDLR, RNF13, CHCHD7, ZSCAN12, PDPR, RAD18, ABRAXAS2, TK2, KIAA1586, TUBGCP3, TUBE1, CEP104,
LRIF1, ARRDC3, STC2, ZNF761, LRCH4, WDR19, ATF6, TTC5, SCAF8, NARS1, NATD1, EPC1, ZNF671, LZTFL1, CHEK1, DPH6, NSMCE4A, FN3KRP, RFX1, UBALD2, GARS1, ELP2, MTHFD2, DUSP16, UBIAD1,
DHX40, DNAJC1, PARP16, TRAM2, EFR3A, GADD45B, HSPA5, POGK, RNF128, CDK7, PNRC2, ZNF85, HGH1, PM20D1, NRIP1, CUL1, RNMT, UBE2J1, PLCL1, CEP63, SLC9A7, NSD3, EPG5, MKS1, SRP68,
ZNF568, EEF1AKMT2, GOLPH3L, THRAP3, EVI5L, SRPRB, ZNF7, BEST1, MIS18A, PI4K2B, ANKRD46, DPH5, PRPF18, PROSER1, HERPUD1, ZSCAN30, MT1X, EFL1, CCDC28A, H4C15, CDK5RAP1, IL17RC, H3-3B, ZNF227, GPT2,
NPHP4, MYO1D, CENPU, GMNN, PCNT, DCLRE1A, JMY, ALG2, ZNF83, SDAD1, SNAPIN, CSNK1A1, ZC2HC1A, TMEM168, BRD1, RBM5, PFKFB2, STOML1, HAX1, KATNB1, HIF1AN, SERINC3, PRIM1, GZF1, SUPT6H,
COPA, ENKD1, PLAGL2, TUBGCP5, ZSCAN21, SUPT5H, SLC9D1, POLR1H, ZNF91, GTPBP2, ITPRIP, AARS1, AGAP9, OTUD5, CIRBP, INIP, FAM222A, PRDM2, TMEM39A, ZNF697, ZNF516, ZNF799, AARS2, ZNF724, VPS54,
C1GALT1C1L, FYCO1, ATG13, UBC, ARMC9, SKA1, ZKSCAN2, REPS1, STAT5B, ZNF48, RIOX2, NEK4, SLC33A1, GEMIN5, MLH1, IFT56, RSPH3, DNAJC3, KLHL24, XYLB, POLR3C, SSRP1, MLF1, HNRNPUL2, EZH2,
RWDD2B, ARFGAP2, PELI1, RAB3GAP1, MICAL2, NSUN4, ZSCAN29, NGFR, OGA

Down-regulated or lower (772):
ABCA3, ABHD17C, ABR, ACLY, ACTN1, ADAM15, ADAM21, ADGRA2, ADGRL1, AFF2, AFF3, AGPAT5, AGRN, AHSA1, AIF1L, AK2, AK4, AKAP1, AKT1, AKT2, ALDH1A2, ALDH1B1, ALDH3A2, ALDH6A1, ALKBH5,
AMBN, AMOT, ANKRD6, ANKRD9, ANP32A, ANXA2, AP2B1, APCDD1, APEX1, APOBEC3C, ARHGDIA, ARHGEF25, ARID3A, ARLN, ARMCX2, ARRB2, ASPNAT, ASS1, ATP5F1B, ATP6V1B2, ATXN10, ATXN7L3B, B3GAT1, B4GALNT3, B4GALT5,
B4GAT1, B9D1, BACE2, BAG1, BAHCC1, BASP1, BAX, BAZ1A, BCAM, BCCIP, BCDIN3D, BCR, BIN3, BMP1, BMP2, BMP4, BMP7, BNIP3L, BTBD2, BTBD6, BTN3A2, C1D, C1QBP, CA12, CABLES1,
CADM1, CALCB, CAMKK1, CAMKK2, CANT1, CAPN1, CAPN2, CARS2, CAV1, CAV2, CBX2, CBX6, CCAR2, CCDC106, CCDC137, CCDC25, CCDC51, CCDC8, CCDC85C, CCND1, CCT2, CD24, CD276, CD2BP2, CD99,
CDC25B, CDH11, CDH15, CDH19, CDK16, CDK18, CDK2AP1, CDK4, CELSR2, CENPV, CERCAM, CERK, CERS1, CHD3, CHMP7, CHST11, CHST12, CHST3, CLN5, CLN8, CMAS, CNNM1, CNOT7, CNTN4, CNTROB,
COA6, COCH, COL18A1, COL2A1, COL4A1, COL4A2, COL5A1, COL6A1, COLEC12, COMT, COPS3, CORO1C, CPNE7, CPT2, CRELD2, CS, CSK, CSNK1E, CTDNEP1, CTSB, CUX2, CXCL16, CYB5D1, CYB5R3, DAND5,
DARS2, DAXX, DAZAP2, DBNDD1, DCAF11, DCAF6, DCAKD, DCTN6, DDR1, DDR2, DDX17, DDX24, DDX47, DEAF1, DFFB, DGCR2, DHCR24, DHCR7, DHRS3, DHX37, DHX9, DIPK1B, DIRAS1, DLC1, DLX1,
DMTN, DNAJA1, DNAJB1, DNAJC14, DNAJC8, DNTTIP2, DPYSL2, DPYSL5, DRG2, DUSP4, DVL2, EARS2, EBF2, EDARADD, EFEMP1, EGLN3, EIF2S3, EIF3B, EIF4A1, EIF4G1, EIF5AL1, ELAC2, ELAVL1, ELOVL6, ELP5,
EMG1, EMILIN3, ENO2, EPHA4, EPHB4, ESRP2, ESYT1, ETS2, ETV1, EXD2, EXTL3, FABP5, FADS2, FAM20B, FASN, FASTKD5, FBLN1, FBN2, FBXL19, FBXO32, FDFT1, FDPS, FGF13, FGFR2, FHOD1,
FKBP10, FKBP14, FKBP3, FKBP4, FLII, FLRT2, FLRT3, FLVCR1, FOSL1, FOXA1, FOXB1, FOXG1, FOXM1, FSTL1, FURIN, FXR2, FZD1, FZD4, GABARAP, GABRB3, GALNT14, GALNT2, GALNT3, GALP, GARIN5A,
GAS2L1, GAS6, GATC, GATD3, GCNT1, GDF11, GEMIN4, GFRA1, GID8, GJB2, GLOD4, GMPR2, GNAZ, GNG4, GNPDA1, GPR157, GPRC5A, GPRC5B, GSE1, GSTA4, GSTP1, HACD3, HDGF, HHIP, HIC2,
HIP1, HMCES, HMGA2, HMGCS1, HMGN2, HOXA1, HOXA10, HOXA3, HOXA4, HOXA5, HOXA6, HOXB3, HOXB4, HOXB6, HOXC11, HOXC13, HOXC4, HOXC6, HOXC9, HSBP1, HSP90AA1, HSPA1A, HSPA1B, HSPA1L, HSPA4,
HSPA8, HSPB1, HSPD1, HSPE1, HYI, ICMT, ID2, ID3, IDH1, IDI1, IFI16, IGDCC4, IGFBP5, IMPDH1, INF2, INSIG1, INTS10, INTS9, IRAK1, IRF2BPL, IRX3, ISG20L2, ITGA8, JAG2, JCAD,
JMJD6, JPT2, KANK2, KBTBD11, KBTBD4, KCNJ1, KCNJ8, KCTD11, KCTD9, KDM5C, KIAA0930, KIF13B, KIF1C, KIF26A, KIF26B, KLHL22, KPNB1, KREMEN1, KRT8, KYAT1, L3MBTL2, LAMA5, LAMB1, LAPTM4B, LDHA,
LDHB, LDLR, LGALS3BP, LGR5, LHFPL3, LIMA1, LIMD2, LIX1L, LLGL1, LLPH, LMF2, LMTK1, LOX, LOXL2, LPCAT1, LPCAT3, LRATD2, LRFN1, LRFN3, LRFN4, LRIG3, LRP10, LRRC17, LRRC41, LTBP3,
LYPD1, LYPD6, LZTS2, M6PR, MAF, MANEAL, MAOA, MAP2K4, MAP3K11, MAPK12, MAPK8IP2, MARCHF9, MARCKS, MBOAT2, MBOAT7, MCPH1, MCRIP2, MED11, MED22, MED31, MED9, METAP1, METTL3, MGST1, MICA,
MINK1, MIURF, MLLT11, MLXIPL, MMAB, MMP16, MOAP1, MOB3B, MOV10, MPDU1, MPRIP, MPST, MRPL41, MRPS15, MRPS7, MSMO1, MSN, MTA1, MTARC1, MTHFD1, MTURN, MTUS1, MUSK, MUSTN1, MXRA7,
MYADM, MYB, MYBBP1A, MYCBP, MYH10, MYL6B, MYO1E, MYOM2, NAA38, NABP2, NACA, NALCN, NCDN, NCOA3, NDNF, NDRG1, NEFL, NEFM, NELL2, NFATC4, NIBAN2, NID1, NID2, NKX3-1, NLGN2,
NOP2, NOTCH3, NPTX1, NR2F1, NRXN3, NSDHL, NSUN2, NT5DC2, NTN1, NUDT3, NUMBL, NUP210, NUP85, NUP88, NXN, NXPH4, NYNRIN, OBSL1, OGDH, ORAI2, OTUB2, OTULINL, OTX2, OXA1L, P3H3,
PA2G4, PABPN1, PAGR1, PAICS, PAPLN, PAQR5, PARP1, PAX9, PBX2, PCBP1, PCDH17, PCYT2, PDCL3, PDE1B, PDLIM2, PEBP1, PFAS, PFKP, PFN2, PGAM4, PGAM5, PGPEP1, PHACTR1, PHC1, PHF23,
PIK3R2, PIM2, PIMREG, PINX1, PIP4K2B, PITPNA, PLCXD1, PLD6, PLEKHH3, PLIN3, PLPBP, PLS3, PLXNA2, PLXNB2, PNMA1, PNPLA6, PODXL, POLE2, POLR1A, POLR3D, POLR3H, POMGNT1, PPFIA2, PPM1F, PPM1H,
PPP1R3B, PPP1R9B, PPP2R2A, PPY, PRAG1, PRDM8, PRDX3, PRDX5, PRKCH, PROM1, PRPF8, PRPSAP2, PRXL2A, PSMA4, PSMA6, PSMB2, PSMB5, PSMD1, PTCD3, PTCHD1, PTGES3, PTMA, PTPRF, PXMP2, PYGL,
RAB31, RAB34, RAB8A, RALGDS, RANBP1, RANGRF, RARB, RBBP4, RBBP7, RBM19, RBM23, RBM38, RBM8A, REEP2, REEP4, RFLNB, RHBDD3, RHOC, RILPL1, RIN3, RITA1, RNASE1, RND2, RNF145, RNF157,
RNF167, RPL26, RPL36AL, RPL6, RPS26, RRP7A, RTL6, RUNX1T1, RUSC1, S100PBP, SACK1G, SACK1H, SALL2, SAMD11, SAPCD2, SART3, SAT2, SBF1, SBK1, SCARB1, SCARF2, SCD, SCIN, SCO1, SCO2,
SCUBE1, SDC2, SDHC, SELENBP1, SELENOW, SENP3, SEPHS1, SEPTIN9, SERGEF, SERTAD3, SERTAD4, SF3A3, SGCD, SGPP2, SGSM2, SH3BGRL, SHISA2, SHLD2, SHMT1, SHROOM3, SIPA1, SIX1, SLC16A14, SLC19A1, SLC1A3,
SLC25A1, SLC25A11, SLC25A17, SLC25A37, SLC29A2, SLC2A10, SLC35A4, SLC39A1, SLC39A10, SLC47A1, SLC61A1, SLC6A8, SLFN12, SMAD6, SMARCD2, SMCR8, SMOC1, SNCA, SNRNP40, SNRPD3, SNRPE, SNRPF, SNX22, SNX6, SOAT2,
SORCS1, SORD, SOX11, SOX9, SPARC, SPHK2, SPON1, SPRING1, SPRYD4, SPTBN2, SQLE, SREBF1, SREBF2, SRRT, SRXN1, ST3GAL1, STEAP3, STMN3, STON1, SULF2, SULT1A1, SULT1C4, SULT4A1, SUPT16H, SYBU,
SYNGR1, SZRD1, TBC1D30, TBKBP1, TCAF1, TCF7L1, TDG, TDP1, TENM3, TFDP1, TIGD5, TIMCC, TIMP2, TIPE1, TLE5, TM7SF3, TMED10, TMEM106C, TMEM126B, TMEM132E, TMEM183A, TMEM229A, TMEM79, TMEM97, TMSB4X,
TMT1A, TMTC1, TNFRSF10A, TNFRSF10B, TNFRSF10D, TNRC18, TOP3A, TOR4A, TOX3, TRABD, TRHDE, TRIM16, TRIM35, TRIM71, TRIM9, TRIP10, TRIP13, TRIP6, TRMT2A, TRMU, TSC22D3, TSPAN12, TSPO, TSR1, TTC38,
TTC39A, TTLL12, TTYH3, TUBA1B, TUBB, TUSC3, TWIST2, TXN2, TYRO3, UBE2G1, UBE2L3, UBE2N, UBE2V1, UBL4A, UBXN8, UFC1, UNC13A, UNC5D, UQCC1, UQCR10, USP5, VCAN, VEGFB, VPS33A, VRK1,
WDR77, WDR81, WRAP53, WSB2, XPO7, XRCC6, XYLT1, YWHAE, YY1, ZBTB4, ZBTB7B, ZCRB1, ZNF143, ZNF286A, ZNF335, ZNF341, ZNF395, ZNF503, ZNF536, ZNF747, ZNF8, ZSWIM7
